Organism: Homo sapiens
Source: Enrichr library LINCS L1000 Chem Pert
Set type: genes differentially expressed after treatment with a drug or compound
Resource: https://clue.io/

Up-regulated or higher (74):
ALOX5AP ZNF79 CDH3 CCHCR1 SPPL2B CCND1 SRC SLC30A10 SLC3A2 KIR3DL1 PPP6R1 XPNPEP1 TAF6 C2CD5 KHSRP ZNF787 ATP2C1 KAZALD1 HOMER2 ZNHIT3 ASB4 CBLL1 ENSA THRA PLXNA1
RPL18 HSD17B11 TMEM161A RFX1 CLU ZNHIT2 AP1M2 LMBR1L CD40 NPAS2 SYNRG ACSF2 MIA2 CEP68 SERPINB13 TADA3 ZNHIT6 NPEPL1 REEP4 EFCAB11 ZNF783 IL12A KRT5 PKLR MDN1
EIF6 TBC1D1 MAP4K5 WASHC3 CEP72 RFPL2 ATP2B1 BHLHE40 SIKE1 SLC38A6 OPRPN ITFG1 RAB11FIP2 JPT2 NFKBIB PLXDC1 FGA PRX ARHGEF3 RREB1 LMO4 JAK3 SLC22A1 KBTBD11

Down-regulated or lower (69):
AASS ABHD5 ACOX1 ADAM17 ADAM5 ADD3 AGGF1 AKTIP ANKRD36BP2 APOE ATP6V1D ATXN2L BABAM2 BACH1 BBLN BCAT1 BCAT2 CASP1 CASQ2 CCL22 CDC27 CEP170 CHST3 COPS7B COPZ1
CYP2C9 DAXX EAPP EDEM1 EIF5A2 EMX1 FBRS FEZ2 FMO2 GABRG2 GFI1B GOLGB1 GRAMD1C GUCY1A2 INPP1 ITGB4 KCNQ3 KIFBP KLHL27 MAMLD1 MYL9 PHKA1 PLSCR1 POLB PRB1
PRPF4 PTPRF RETREG2 RRAGA RRS1 SATB1 SEC61A2 SESN1 SLC27A3 SLC5A6 SMC4 STAT5B TEX41 TOR1A ZDHHC6 ZNF318 ZNF821 ZNF83 ZNF862

Set: CPC018 A549 24H-cccp-10.0
